NN'-Diphenyl-P-Phenylenediamine-1000 mg/kg in CMC-Rat-Liver-3d
Rattus norvegicus, Enrichr library DrugMatrix

Set type: genes differentially expressed in rat or human cells and tissues after a compound
Resource: https://ntp.niehs.nih.gov/drugmatrix/

Up-regulated or higher (314):
Abat Abcc2 Acaa1b Acads Acadvl Acat1 Acox2 Acsl1 Acsl3 Acta2 Adamts1 Adipor2 Adtrp Agt Ahcy Akr1a1 Akr7a3 Alb Aox1 Apoa1 Apoa2 Apoa5 Apoe Arf5 Tat
Atf3 Atp1b1 Atp5f1d Atp5mc1 Atp5mf Atp5pb Atp5po Azgp1 Babam2 Bag3 Bckdk Bhlhe40 Bsg Btg2 C18h18orf32 C3 C5l1 Ca3 Cavin3 Cbs Ccs Cd302 Cdc50a Cdh17 Cebpa
Cela1 Ces1e Chchd3 Chka Chkb Cldn3 Clk4 Clu Copb2 Cops4 Cops6 Cox7b Cpeb4 Cpq Cpt2 Crem Crot Csad Cstb Ctsh Cyb5a Cycs Cyp1a2 Cyp2a2 Cyp2c22
Cyp3a18 Cyp3a23-3a1 Cyp51 D2hgdh Dcxr Ddc Decr1 Depp1 Dio1 Dnajc3 Dus1l Dynll2 Ebpl Echs1 Ehhadh Eif3a Eif3g Eif5 Emc3 Enc1 Ephx1 Esd Etf1 Ethe1 Fads1
Fads2 Fasn Fgb Fh Fos Ftcd Gadd45a Gadd45gip1 Gamt Gc Gck Gckr Gclc Gldc Gpat4 Gsr Gsta2 Gstm1 Guk1 H1f0 Haao Hadh Hao2 Herpud1 Hibadh
Hmgcr Hnrnpa1 Hnrnpf Hoga1 Hpn Hrg Hspa5 Hspb8 Hspe1 Iah1 Ifrd1 Immt Insig2 Itgae Itih4 Jun Khk Klf6 Klf9 Lamp1 Ldhal1 Litaf LOC302085 LOC366772 Lurap1l
Mcee Mgat4b Minpp1 Mkln1 Mpc1 Mpst Mrpl14 Mrpl16 Mrpl27 Mrpl30 Mrpl41 Mrps16 Mrps23 Mrps35 Msrb1 Mvk Myc Myh9 Myo1b Ndel1 Ndufb8 Nfe2l2 Nit1 Nlgn2 Nme1
Nop9 Nr0b2 Nr1h3 Nr1h4 Nrep Nt5e Ntmt1 Nubp1 Nudt21 Nudt4 Orm1 Otc P2ry2 Pacc1 Parp16 Pbld1 Pccb Pck1 Pcyt2 Pdk1 Pdk4 Pemt Per1 Pgk1 Pgrmc1
Pigr Plg Pmvk Pnpla2 Pnrc1 Pold4 Polg Polg2 Ppa1 Ppcs Ppp1r3c Ppp2ca Prdx1 Psma1 Psma4 Psma6 Psmb3 Psmb7 Psmd3 Psmd9 Psmg1 Puf60 Rab5if Rack1 Rbis
Rdh16 Reep6 Retreg1 Retsat RGD1561181 RGD1563521 RGD1564906 Rida Rnaset2 Rnf130 Rnf139 Rpl10 Rpl10a Rpl12 Rpl39 Rpl6 Rps10 Rps11 Rps15 Rps19 Rps20 Rps3a Rps6 Sar1b Sccpdh
Sdf2l1 Sdhb Sds Secisbp2l Selenbp1 Selenop Serp1 Serpina3c Serpina3m Serpina3n Shb Sigmar1 Slc22a1 Slc22a18 Slc25a10 Slc25a25 Slc2a2 Slc37a4 Slc38a2 Snw1 Snx5 Sod1 Xdh Srsf5 Ssr2
Suclg1 Sult1e1 Taldo1 Tbca Tceal8 Tfrc Tgif1 Timm13 Tm4sf4 Tmem14c Tmem205 Tmem97 Tnfsf12 Tob2 Trak2 Trap1 Trib1 Tsc22d1 Tsc22d3 Tsku Tst Ttc1 Ttn Txndc15 Ubald1
Ube2b Ube2g2 Ugdh UGT1A6 Uqcrh Vdac2 Vkorc1 Vmp1 Vps25 Ywhah Zfp189 Zfp260 Zfp354a Zfp36

Down-regulated or lower (286):
Tm9sf2, Nipsnap1, Ghdc, Chst10, Mrpl15, Stt3b, Apcs, Atp5f1a, Psmd2, Akap4, Pdlim5, Faap24, Alad, Agxt2, Slc25a30, Marchf6, Klc1, Stat2, Cxcl9, Serpind1, Abcb6, Cept1, Pxmp2, Gdi2, Fmo1,
Cyp7a1, Npc2, Mfn2, Apoc1, Sert1, Timm23, Rbp1, Avpr1a, Slc10a1, Sdc2, Stac3, Tmed10, Acsl4, Banf1, Mtarc1, Smpd1, Mpnd, Popdc2, Maob, Ankrd46, Irf1, Osgin1, Lypla2, Serpini2, Ccl6,
Inmt, Ugt2b15, Timm8a1, Sorbs1, Plcg1, Gnpnat1, Lamp2, Cyp2e1, Rdh11, Adora3, Snx3, Enpep, C2, Aldh6a1, Asgr2, Sult2a1, Ece1, Kcna2, Ndufb7, Dexi, Vegfa, Nptxr, Cdipt, Glul, Selenof,
Msmo1, Adss2, Aldh3a2, LOC120101643, LOC685548, Sult1a1, Erlin1, Fabp1, Hacl1, Dpp4, Ccdc126, LOC120102456, Acly, Dusp7, Acadm, Comt, Rarres2, Prkd3, Mif, Lrp1, Mdh2, Tacr1, Dab2ip, Cyp4f6, Cxxc5,
Rapgef4, Srd5a1, Itm2c, Adh1c, Adi1, Id3, Cmbl, Skic8, Lipc, Cyp3a9, Rcbtb2, Prpsap2, Fmo5, Gnmt, Cxcl12, Ybx3, Zfhx4, Ppp4r3a, Cert1, Adhfe1, Tprg1l, Pgap6, Gk, Pttg1ip, Mbl1,
C1h19orf12, RT1-DMb, Abcc6, Vdac3, Auh, Kdelr2, Cisd1, Dpyd, Thada, Txn1, Ibsp, Kank1, Arf4, Serpina10, Tram1, Map2k5, Hmga2, Selenow, Txnip, Mag, Stard10, Hmgcs1, Scn4a, Isca2, Tmem176a,
Dapk1, Cpb2, G6pc1, C1qa, Gstt3, Capn15, Pon1, Spcs3, Pi4ka, RGD1565889, Hnrnpm, C1qbp, Jade1, Pklr, Calm3, Mrfap1, Carhsp1, Ddx6, Fcgrt, Pnp, Cyp2c6, LOC679725, Prodh1, Mgst1, Hp,
Cul3, Pdia4, Sf3b3, HSD3B, Ebp, Itih3, Slc38a3, Asgr1, Perp, Cyp2c11, Hspa8, Psma5, Tmed7, Nedd4, Clp1, Icam1, Pah, Pon2, Lage3, Selenoh, Cdh1, Abhd14b, Acaa2, Sptbn1, Fth1,
CES5, Lcat, Septin9, Baat, Cd74, Rnd2, F10, Kynu, RT1-Da, Cyp2f4, C13h1orf115, Papss2, Slco1a1, Psmd11, Hsd17b6, Ccl22, Sparc, Hnrnpk, Atp5mc2, Amfr, Havcr1, Akr1c14, Ces1c, Uso1, Smim14,
Reln, Vtn, Stmn1, Rnase4, Prodh2, Ppif, Ndufa3, Mst1, Gucy1b2, Dgat2, Tmed2, Ttc13, Ctsf, Bckdhb, Tmt1a, Tcp1, Mrps5, Fetub, Urod, Slco2b1, Rpl23, G0s2, Plbd2, Aadat, Chmp5,
Atp6ap2, Mtarc2, Mmp2, Fabp7, Maf, Cth, Nlrp6, Nsdhl, Xylb, Cltc, Pecr, Gabarap, Prph, Sc5d, Oas1k, Kdelr1, Cisd3, Akr1d1, Vps51, Fcna, Lsm5, Rmnd5a, Mgmt, Kat2b, Tspan12,
Fkbp1a, Acad8, Glod5, Pabir1, RGD1565157, Cdo1, Psme1, Smad5, Rps8, Cfi, Inhbe
